# CPC001 HCC515 24H-ici-162,846-10.0

Organism: Homo sapiens
Source: Enrichr library LINCS L1000 Chem Pert
Set type: genes differentially expressed after treatment with a drug or compound
Resource: https://clue.io/

Up-regulated or higher (208):
ABCB6 ABHD6 ACD ADGRG1 ADRA1A AGER AKAP13 AMPH APMAP APOOL ARSD ASB4 ASPN ATN1 ATP6V0A1 BICD2 BNIP3 BRD3OS CAD CAST CCDC30 CCND2 CD163 CD4 CDC14B
CDH3 CDK7 CEBPZ CEP76 CHRM3 CHRNA2 CLCNKB COPS7B COPS8 CPD CPNE6 CPOX CTSE CWC25 CXCL2 CXCR5 CYP11A1 DBP DENND1B DICER1 DNM1L DNMT1 DTNA DUSP7 ECPAS
EI24 ENPP1 EPHX2 FAM234B FERMT2 FGFR3 FGFR4 FOXM1 FSD1 GCLC GFUS GMFB GNAT1 GOLT1B GTPBP8 H2BC8 HAVCR1 HLA-DRA HSPA13 HSPA4 HSPG2 HUS1 IER3 IFT81 IGHM
IGHMBP2 IL16 IL22RA1 IL6ST INO80B IPO7 IQGAP1 IQSEC3 ISL1 ITGA4 ITGB1BP1 ITGB5 ITGBL1 ITIH4 ITPK1 ITPR1 JAG2 KAT7 KCND3 KCNJ5 KCNK15 KCNK7 KDM4A KERA KHDRBS3
KLHL9 KNG1 KPNB1 KRT19P2 KRT5 LAMP2 LAP3 LGALS8 LGI2 LGR4 LHCGR LMNB2 LMO4 LMX1B LY75 MAB21L1 MARS1 MEAK7 MMP2 MOG MPP3 MSX1 MYCBP2 NCAPD2 NCKAP1
NEUROD6 NFKBIB NPAS2 NPHP4 NPM1 NPR1 NPRL3 NRIP3 NRXN2 NUDT9 OGT OR10J1 OSBPL7 P2RY13 PATJ PCBD1 PDE6G PDGFRL PFDN6 PGGT1B PIGC PLPBP POGLUT2 PPFIBP2 PPIA
PPP6R1 PRAF2 PRDM10 PRDM16 PREP PRKCH PRKX PRPF18 PRR14 PRR16 PTMA PTPRF RAF1 RBKS REEP4 RELB RNF167 RPAIN RRN3P1 RTN3 SFRP1 SMPD1 SNX11 SOS2 STK38
SUB1 SYT11 TADA3 TAF6 TAFAZZIN TAPBPL TAX1BP1 TBC1D1 TBC1D13 TBX10 TCF12 TCF3 TCP10L3 TCP11L1 TCTN1 TEAD3 TFEB TJAP1 TM4SF1 TM6SF1 TMEM106C TMEM161A TOMM34 UBQLN2 UCP3
WNT6 WSB1 WWOX YME1L1 YRDC ZNF10 ZNF33B ZNF493

Down-regulated or lower (132):
- EVA1B (eva-1 homolog B)
- CIB2 (calcium and integrin binding family member 2)
- CCDC22 (CCC complex scaffolding subunit CCDC22)
- GUCY1B1 (guanylate cyclase 1 soluble subunit beta 1)
- ASGR2 (asialoglycoprotein receptor 2)
- CYP17A1 (cytochrome P450 family 17 subfamily A member 1)
- EVPL (envoplakin)
- SGF29 (SAGA complex associated factor 29)
- BCAT1 (branched chain amino acid transaminase 1)
- ARTN (artemin)
- ASMT (acetylserotonin O-methyltransferase)
- DSCR4 (Down syndrome critical region 4)
- CPNE6 (copine 6)
- DNAJC9 (DnaJ heat shock protein family (Hsp40) member C9)
- CFLAR (CASP8 and FADD like apoptosis regulator)
- ZNF287 (zinc finger protein 287)
- FGFR2 (fibroblast growth factor receptor 2)
- SLC25A5 (solute carrier family 25 member 5)
- CEP83 (centrosomal protein 83)
- APBA1 (amyloid beta precursor protein binding family A member 1)
- GLUD2 (glutamate dehydrogenase 2)
- CEBPE (CCAAT enhancer binding protein epsilon)
- ARHGAP35 (Rho GTPase activating protein 35)
- GOLGB1 (golgin B1)
- F11R (F11 receptor)
- CAP2 (cyclase associated actin cytoskeleton regulatory protein 2)
- HLF (HLF transcription factor, PAR bZIP family member)
- PLXND1 (plexin D1)
- PUM2 (pumilio RNA binding family member 2)
- ZNF91 (zinc finger protein 91)
- FAM163A (family with sequence similarity 163 member A)
- YJU2 (YJU2 splicing factor homolog)
- ARHGEF6 (Rac/Cdc42 guanine nucleotide exchange factor 6)
- KDELR2 (KDEL endoplasmic reticulum protein retention receptor 2)
- SIKE1 (suppressor of IKBKE 1)
- EXOC7 (exocyst complex component 7)
- CD86 (CD86 molecule)
- ALDH6A1 (aldehyde dehydrogenase 6 family member A1)
- BCLAF1 (BCL2 associated transcription factor 1)
- DHRS2 (dehydrogenase/reductase 2)
- KCNJ5 (potassium inwardly rectifying channel subfamily J member 5)
- ERBB3 (erb-b2 receptor tyrosine kinase 3)
- CCNF (cyclin F)
- CLDN7 (claudin 7)
- HFE (homeostatic iron regulator)
- C2orf72 (chromosome 2 open reading frame 72)
- UTP25 (UTP25 small subunit processome component)
- ERG (ETS transcription factor ERG)
- AURKA (aurora kinase A)
- ADAP2 (ArfGAP with dual PH domains 2)
- NOP14-AS1 (NOP14 antisense RNA 1)
- CAV2 (caveolin 2)
- ACACB (acetyl-CoA carboxylase beta)
- ATF4 (activating transcription factor 4)
- ST3GAL5 (ST3 beta-galactoside alpha-2,3-sialyltransferase 5)
- ABHD5 (abhydrolase domain containing 5, lysophosphatidic acid acyltransferase)
- ZNF83 (zinc finger protein 83)
- GP2 (glycoprotein 2)
- ATXN7L1 (ataxin 7 like 1)
- CLEC16A (C-type lectin domain containing 16A)
- ESRRA (estrogen related receptor alpha)
- CSPG4 (chondroitin sulfate proteoglycan 4)
- DPYD (dihydropyrimidine dehydrogenase)
- HEBP1 (heme binding protein 1)
- PTGS1 (prostaglandin-endoperoxide synthase 1)
- ATP6V0A2 (ATPase H+ transporting V0 subunit a2)
- DPY19L4 (dpy-19 like 4)
- H2AC11 (H2A clustered histone 11)
- BTC (betacellulin)
- DICER1 (dicer 1, ribonuclease III)
- DDX28 (DEAD-box helicase 28)
- EPOR (erythropoietin receptor)
- GATA3 (GATA binding protein 3)
- NTRK2 (neurotrophic receptor tyrosine kinase 2)
- ADCY2 (adenylate cyclase 2)
- CENPS (centromere protein S)
- BEX4 (brain expressed X-linked 4)
- B4GALT7 (beta-1,4-galactosyltransferase 7)
- CASP10 (caspase 10)
- CENPM (centromere protein M)
- RRP12 (ribosomal RNA processing 12 homolog)
- CETN3 (centrin 3)
- NUP133 (nucleoporin 133)
- CCDC33 (coiled-coil domain containing 33)
- CNTLN (centlein)
- PRKACA (protein kinase cAMP-activated catalytic subunit alpha)
- RPP38 (ribonuclease P/MRP subunit p38)
- ARPP19 (cAMP regulated phosphoprotein 19)
- BAD (BCL2 associated agonist of cell death)
- EMC7 (ER membrane protein complex subunit 7)
- CGREF1 (cell growth regulator with EF-hand domain 1)
- QTMAN (queuosine-tRNA mannosyltransferase)
- GOLPH3L (golgi phosphoprotein 3 like)
- GABRA4 (gamma-aminobutyric acid type A receptor subunit alpha4)
- ARL4C (ARF like GTPase 4C)
- APOC4 (apolipoprotein C4)
- PVRIG (PVR related immunoglobulin domain containing)
- NOSIP (nitric oxide synthase interacting protein)
- ZNF862 (zinc finger protein 862)
- ATP6V1D (ATPase H+ transporting V1 subunit D)
- COL8A1 (collagen type VIII alpha 1 chain)
- CELSR3 (cadherin EGF LAG seven-pass G-type receptor 3)
- BCL2L10 (BCL2 like 10)
- LYRM1 (LYR motif containing 1)
- ABCF3 (ATP binding cassette subfamily F member 3)
- FKBP8 (FKBP prolyl isomerase 8)
- CCDC40 (coiled-coil domain 40 molecular ruler complex subunit)
- FDPS (farnesyl diphosphate synthase)
- ZNF821 (zinc finger protein 821)
- CACNA1A (calcium voltage-gated channel subunit alpha1 A)
- CACTIN (cactin, spliceosome C complex subunit)
- NXT1 (nuclear transport factor 2 like export factor 1)
- AP1M2 (adaptor related protein complex 1 subunit mu 2)
- CASP2 (caspase 2)
- PLXNA1 (plexin A1)
- ESS2 (ess-2 spliceosome associated protein)
- LST1 (leukocyte specific transcript 1)
- DKK3 (dickkopf Wnt signaling pathway inhibitor 3)
- PRB1 (proline rich protein BstNI subfamily 1)
- C6orf62 (chromosome 6 open reading frame 62)
- CLEC4M (C-type lectin domain family 4 member M)
- C10orf95 (chromosome 10 open reading frame 95)
- ATP2C1 (ATPase secretory pathway Ca2+ transporting 1)
- AKR1C1 (aldo-keto reductase family 1 member C1)
- EGR4 (early growth response 4)
- SPX (spexin hormone)
- BLNK (B cell linker)
- TACC2 (transforming acidic coiled-coil containing protein 2)
- SBSPON (somatomedin B and thrombospondin type 1 domain containing)
- SLC25A16 (solute carrier family 25 member 16)
- BEND5 (BEN domain containing 5)
- TMEM267 (transmembrane protein 267)
